# Celecoxib_COLO 205

Organism: Homo sapiens
Source: Harmonizome dataset Tahoe Therapeutics Tahoe 100M Perturbation Atlas
Set type: drug perturbation
Association: gene-drug perturbation associations by differential expression of gene following drug perturbation
Measurement: gene expression by RNA-seq

Celecoxib perturbation in COLO 205 cell line (Tahoe Therapeutics)

Increased expression (100):
LMO7, HSP90B1, MBNL2, SPTBN1, DNAJC3, GOLGB1, HSPA5, SMAD3, CANX, SNTB1, MAN1A1, RNF43, NRIP1, LRCH1, DNAJC15, SEC24D, ERN1, INTS6, COG6, SUCO, PDZD8, TTC3, B4GALT5, TC2N, AFF1,
SIPA1L2, RUNX1, GFPT1, TOX3, TMEM39A, EHF, MYO1E, AHI1, SPRED1, DPP4, DSCAM, SEC61A1, DUSP16, DSPP, EFNB2, COPB1, PDIA3, HDLBP, RASSF6, FNIP1, PHC3, ZNF841, KYNU, AGR2, ARHGEF12,
PJA2, TMTC2, HUWE1, HIVEP2, UGDH, MON2, ENOX1, CALU, DST, MYH9, YAP1, PLCB1, EIF2AK3, AHNAK, MAGI3, CADPS2, GPBP1L1, NEBL, KIAA1217, SEL1L, UBL3, HYOU1, TMF1, TOP2A, IFNGR1,
PDIA4, ERRFI1, SEC22A, DIS3, FAM114A1, PDIA5, PPP1CB, SLC9D1, USP3, SHB, PPARGC1A, TNFRSF10B, CXCL8, TMEM263, LAMB3, MCTP2, AKAP9, SLC10A7, LHFPL2, PNPLA7, GOLGA4, TMED2, FNIP2, APLP2, ASPM

Decreased expression (100):
EPSTI1, TPT1, B2M, LYZ, PTMA, RNF213, STS, ZMYND8, GAPDH, HLA-B, EGR1, STAT1, NPSR1, ERBIN, LCN2, MX2, RAB7A, GMDS, PLA2G2A, IFI27, SP100, C6orf132, MX1, TMSB10, FTL,
SYNE2, PERP, PRKCA, TSHZ2, IGFBP3, ARHGAP26, EIF2AK2, LOC102724023, RIGI, IFI6, RPL35A, IFIT3, PKM, RABGAP1L, S100A6, NT5C3A, SLC38A1, AREG, HLA-E, NDRG1, ERO1A, FTH1, HLA-C, KRT19, ITGA6,
IFIT2, ACTG1, RPL23, CHST11, TRIO, PARP14, ZFP36L1, JUN, SSH2, PTPN12, RSAD2, DDX60L, PGK1, TM4SF1, NFAT5, RPS6, PMP22, PLSCR1, TXNIP, XAF1, HLA-A, AGAP1, PABPC1, UBC, MACC1,
MAML2, RPS24, DDX60, CTSD, POTEF, IFITM3, MT2A, ANXA2, LPP, CST3, TPI1, LY6E, TJP1, HSP90AA1, YWHAZ, GNPDA1, MSI2, MCL1, MUC20, MYH14, ARL4C, VDAC1, APOL1, PLIN2, TM4SF19
